# Increased drug resistance in Calu-1, Trametinib 50 nM

Organism: Homo sapiens
Source: BioGRID ORCS
Library: GECKO v2 (CRISPRn, knockout, Cas9)
Format: Pool, positive selection
Genes scored: 20307
Analysis: STARS
Hit criterion: Score.3 (FDR) < 0.1
Study: Krall EB (2017), PMID 28145866

Phenotypic readout: cell proliferation

Hits (84):
- CIC (capicua transcriptional repressor): STARS Score 21.1
- ROCK1 (Rho associated coiled-coil containing protein kinase 1): STARS Score 16.8
- GATA6 (GATA binding protein 6): STARS Score 15.4
- PAWR (pro-apoptotic WT1 regulator): STARS Score 13.8
- ROCK2 (Rho associated coiled-coil containing protein kinase 2): STARS Score 11.8
- KEAP1 (kelch like ECH associated protein 1): STARS Score 11.8
- RNF7 (ring finger protein 7): STARS Score 11.5
- TSC2 (TSC complex subunit 2): STARS Score 10.1
- PTEN (phosphatase and tensin homolog): STARS Score 9.85
- MED12 (mediator complex subunit 12): STARS Score 9.52
- MED15 (mediator complex subunit 15): STARS Score 8.86
- TAF5L (TATA-box binding protein associated factor 5 like): STARS Score 8.76
- CUL5 (cullin 5): STARS Score 8.32
- BTAF1 (B-TFIID TATA-box binding protein associated factor 1): STARS Score 8.19
- DUSP1 (dual specificity phosphatase 1): STARS Score 8.12
- TSC1 (TSC complex subunit 1): STARS Score 8.08
- USP22 (ubiquitin specific peptidase 22): STARS Score 8.01
- KAT6A (lysine acetyltransferase 6A): STARS Score 7.95
- CTDSPL2 (CTD small phosphatase like 2): STARS Score 7.92
- MED23 (mediator complex subunit 23): STARS Score 7.92
- DAPK3 (death associated protein kinase 3): STARS Score 7.91
- DNAJC24 (DnaJ heat shock protein family (Hsp40) member C24): STARS Score 7.81
- DPH1 (diphthamide biosynthesis 1): STARS Score 7.59
- ERF (ETS2 repressor factor): STARS Score 7.33
- ZNF592 (zinc finger protein 592): STARS Score 7.17
- MLLT1 (MLLT1 super elongation complex subunit): STARS Score 6.93
- MYL6 (myosin light chain 6): STARS Score 6.92
- TAF11 (TATA-box binding protein associated factor 11): STARS Score 6.64
- ARNT (aryl hydrocarbon receptor nuclear translocator): STARS Score 6.52
- TIPRL (TOR signaling pathway regulator): STARS Score 6.48
- CYRIA (CYFIP related Rac1 interactor A): STARS Score 6.42
- MAP2K7 (mitogen-activated protein kinase kinase 7): STARS Score 6.37
- TADA1 (transcriptional adaptor 1): STARS Score 5.99
- MED24 (mediator complex subunit 24): STARS Score 5.89
- PPP4R2 (protein phosphatase 4 regulatory subunit 2): STARS Score 5.69
- AHR (aryl hydrocarbon receptor): STARS Score 5.63
- DET1 (DET1 partner of COP1 E3 ubiquitin ligase): STARS Score 5.61
- TPT1 (tumor protein, translationally-controlled 1): STARS Score 5.59
- RUNX2 (RUNX family transcription factor 2): STARS Score 5.5
- CNOT4 (CCR4-NOT transcription complex subunit 4): STARS Score 5.49
- SUPT20H (SPT20 homolog, SAGA complex component): STARS Score 5.45
- QTRT2 (queuine tRNA-ribosyltransferase accessory subunit 2): STARS Score 5.39
- TAOK1 (TAO kinase 1): STARS Score 5.33
- TPM1 (tropomyosin 1): STARS Score 5.31
- PSENEN (presenilin enhancer, gamma-secretase subunit): STARS Score 5.31
- SGF29 (SAGA complex associated factor 29): STARS Score 5.24
- MED10 (mediator complex subunit 10): STARS Score 5.22
- MIR4490 (microRNA 4490): STARS Score 5.14
- WDFY3 (WD repeat and FYVE domain containing 3): STARS Score 5.01
- RHOA (ras homolog family member A): STARS Score 4.98
- CCNC (cyclin C): STARS Score 4.89
- TOP1 (DNA topoisomerase I): STARS Score 4.88
- PLCG1 (phospholipase C gamma 1): STARS Score 4.88
- TMOD3 (tropomodulin 3): STARS Score 4.82
- MYH9 (myosin heavy chain 9): STARS Score 4.78
- UBE2F (ubiquitin conjugating enzyme E2 F (putative)): STARS Score 4.76
- MYL12B (myosin light chain 12B): STARS Score 4.74
- IQGAP1 (IQ motif containing GTPase activating protein 1): STARS Score 4.72
- DYM (dymeclin): STARS Score 4.71
- ETV3 (ETS variant transcription factor 3): STARS Score 4.69
- DPH2 (diphthamide biosynthesis 2): STARS Score 4.68
- MIR3975 (microRNA 3975): STARS Score 4.66
- CUL2 (cullin 2): STARS Score 4.64
- CNBD1 (cyclic nucleotide binding domain containing 1): STARS Score 4.6
- PDCD10 (programmed cell death 10): STARS Score 4.57
- HSPA14 (heat shock protein family A (Hsp70) member 14): STARS Score 4.49
- BAX (BCL2 associated X, apoptosis regulator): STARS Score 4.48
- C8orf34 (chromosome 8 open reading frame 34): STARS Score 4.44
- GPX1 (glutathione peroxidase 1): STARS Score 4.43
- FBXO8 (F-box protein 8): STARS Score 4.41
- GSK3B (glycogen synthase kinase 3 beta): STARS Score 4.39
- PPP6R3 (protein phosphatase 6 regulatory subunit 3): STARS Score 4.39
- SDC2 (syndecan 2): STARS Score 4.36
- JAK1 (Janus kinase 1): STARS Score 4.36
- MED16 (mediator complex subunit 16): STARS Score 4.33
- KDM5A (lysine demethylase 5A): STARS Score 4.31
- NCOA2 (nuclear receptor coactivator 2): STARS Score 4.3
- CELF1 (CUGBP Elav-like family member 1): STARS Score 4.3
- TMEM128 (transmembrane protein 128): STARS Score 4.3
- STYXL1 (serine/threonine/tyrosine interacting like 1): STARS Score 4.28
- DPH6 (diphthamine biosynthesis 6): STARS Score 4.26
- MEP1B (meprin A subunit beta): STARS Score 4.17
- COP1 (COP1 E3 ubiquitin ligase): STARS Score 4.15
- ZMYND8 (zinc finger MYND-type containing 8): STARS Score 4.13

Cells: Calu-1 (Lung Cancer Cell Line)
Setup: Drug Exposure, 21 Days, Trametinib 50 nM
Phenotype: response to chemicals
